# Chlorhexidine (diacetate)_HCT15

Organism: Homo sapiens
Source: Harmonizome dataset Tahoe Therapeutics Tahoe 100M Perturbation Atlas
Set type: drug perturbation
Association: gene-drug perturbation associations by differential expression of gene following drug perturbation
Measurement: gene expression by RNA-seq

Chlorhexidine (diacetate) perturbation in HCT15 cell line (Tahoe Therapeutics)

Increased expression (100):
HNRNPA1, GBE1, ENO1, MYH9, PRELID2, TPM3, ERO1A, RAD51B, TBC1D22A, RPL23, NUP58, IMMP2L, RPS12, LDHA, RPS3, SET, CTNND1, YEATS2, TMSB10, FHIP1A, GANAB, RPL17-C18orf32, ZNF292, N4BP2L2, RPL37A,
HNRNPU, RPL3, TXNRD1, LUC7L3, KDM4C, KTN1, HIVEP2, PLOD2, RPL9, UBE2D3, SLC35F5, LPP, RAB6A, NDRG1, WSB1, SLC2A1, NCKAP1, EEF2, WWC2, SLC2A3, TNRC6A, EEF1A1, TMF1, MYL6, DSPP,
TRIO, DNAJC5, PRKRIP1, KDM7A, SERPINB1, LRBA, NSRP1, PCBP2, CDK19, UBE3A, AKAP12, RBM26, SFPQ, KRT18, ZFAND3, TOR1AIP2, PHC3, LSM14A, CCNC, ATXN7, BRD4, RFLNA, FLNB, FUBP1, MAP3K2,
CELF1, BBX, SRSF5, ITGA3, ANKRD36, BCLAF1, CPSF6, TMTC2, RPL11, CORO1C, B2M, HMGA1, FAM120A, SPRED1, ITCH, TAF15, PNN, HNRNPDL, BNIP3L, ANKRD11, EP300, POFUT4, TRA2B, NRDC, ARRDC3

Decreased expression (100):
GAPDH HSP90B1 AHNAK PTMA HSPA5 INTS6 SCD HDLBP EGR1 EZR UGDH TPT1 LOC102724023 IARS1 JUN ARL6IP1 SERINC5 LRRC23 VCL FUS RAB7A ACTG1 RRBP1 RPLP0 SQSTM1
FTL CADPS ZC3H11A ARIH1 LMAN1 CEMIP2 CANX SLC25A36 CCND1 ZSWIM6 NF1 FOS TPM4 ARF4 SLC12A2 LOC112694756 NUFIP2 PKM ATP2A2 FOXO3 NSD3 GFPT1 HBP1 HMGB1 SNX14
TUBB MORF4L2 COPB1 TAF1D RPS24 SEC31A RPL4 CLIC4 DLG1 SPDYA TKT PPP1R10 MCL1 TCF12 P4HB HSPD1 DNAJB1 RPL14 WASF2 RBBP6 RPS5 GTF2B ARHGAP5 LSR NASP
ARF1 FRAS1 SMCHD1 EPB41L5 RPS6 SLC5A3 BZW2 RSL1D1 HSP90AA1 UBC BPTF RAD21 PIK3R3 PNRC1 RHOBTB3 SLC38A2 MT1E MTAP GNAS SLC9A1 MORC4 RBPJ HOMER1 SECISBP2 ERO1B
